BA-46-RB17_1uM
Homo sapiens, Harmonizome dataset NIBR DRUG-seq U2OS MoA Box Gene Expression Profiles

Dose=1uM, GPR4 antagonist 1, GPR4 antagonist;G Protein-Coupled Receptor GPR4 Antagonists targeting GPR4, HRH3 (Novartis, 57970302)

Link: https://pubchem.ncbi.nlm.nih.gov/compound/57970302
Set type: drug perturbation
Association: gene-drug perturbation associations by differential expression of gene following drug perturbation
Measurement: gene expression by RNA-seq

Increased expression (5):
RPL28, ERVW-1, MYL2, SPCS1, RPS24
